Organism: Homo sapiens
Source: Harmonizome dataset Tahoe Therapeutics Tahoe 100M Perturbation Atlas
Set type: drug perturbation
Association: gene-drug perturbation associations by differential expression of gene following drug perturbation
Measurement: gene expression by RNA-seq

Increased expression (100):
MYH9, UACA, AKAP12, ERRFI1, KCNMA1, TRIO, PTMA, SUPT5H, HSP90AB1, SEPTIN9, SERPINE1, FMNL2, NAP1L1, PLOD2, ATP13A3, NPM1, CRIM1, SRRM2, SMG1, SMAD3, HNRNPA2B1, SPTBN1, PLEC, SPAG9, ANGPTL4,
DGKD, SET, BIRC2, RPL3, MACF1, FNDC3B, PRELID2, APP, SNX14, BIRC3, ANKRD11, CSNK1A1, KTN1, NFE2L1, PDE10A, HNRNPR, IPO7, EEPD1, LRRFIP1, ASAP2, MSN, TPM3, GRK5, AFDN, NAV2,
YWHAQ, SPATS2L, ANLN, XPO1, RERE, ESYT2, DNAJC5, CTBP2, DDIT4, PAF1, RPS12, HNRNPA1, ARRDC3, DENND5A, TRPM7, ADAM17, HYOU1, HNRNPU, ACTN4, PTPRJ, TNIP1, RPL4, AFAP1, TAF15, PPP1R15A,
EEF1A1, AKAP13, NCOR2, MED13L, NCKAP1, HPCAL1, HIVEP2, YWHAZ, RPS2, P4HA1, PGK1, ITPRID2, NUP58, HLTF, TPD52, PRKDC, MYBL1, MYOF, PDIA6, UBA2, RPS3, RBM26, DST, OGA, IGF2BP3

Decreased expression (100):
GAPDH, RPS16, RPL35A, HSPA5, EGR1, FTL, RPLP0, TM4SF1, SAMD4B, RPLP1, CARD18, RPS24, ZFP36, TMSB10, FTH1, ACTG1, VIM, RPL38, ASNS, TPT1, MED29, ZNF546, PHLDA1, TXNRD1, RPL28,
RPLP2, OSMR, RPS6, CTSD, RAB7A, ZBTB20, VDAC1, POTEF, TAX1BP1, TAPBP, MAP1B, UBC, ATP5F1B, RPS13, ANXA2, EIF1, HMGA1, GOLGB1, LOC112694756, POLR2A, AHNAK, DEK, GNB1, MT2A, RPS21,
FUS, IER3, ZNF780B, STXBP5, HMGB1, SCD, HLA-B, IFITM3, RPS23, PTPN14, TIMM50, KPNB1, SLC35F3, CARS1, WSB1, MTHFD1L, IRF2BP2, PHF14, NPAS2, FBXO11, NUP98, PSMC4, GNAS, H1-0, CHCHD2,
TANC2, GLCCI1, RPL32, THSD4, ATF6, CBL, SPIDR, RPS15, AP2B1, ZSWIM6, BLZF1, SHC1, HNRNPK, MYADM, IARS1, VPS13B, RASAL2, SLC7A11, S100A10, HSP90AA1, NT5E, ATG7, PITPNC1, RPL12, RPS25

Set: Flumatinib (mesylate)_PANC-1
Flumatinib (mesylate) perturbation in PANC-1 cell line (Tahoe Therapeutics)
